RPS29
Homo sapiens, CM4AI KOLF21J CRISPRi Gene Perturbation Atlas, Harmonizome

Up-regulated genes (275):
ABHD14A ACTL8 ACVR2B ADAM8 ADAMTS20 ADGRF5 ADRA1A AFDN ALX4 ANKRD53 AP4B1 APOA1 ARHGEF38 ARMCX5-GPRASP2 ARVCF ARX ASB2 ASCL2 ASPG ATP8B4 BACC1 BAHCC1 BPIFC BTLA BTN3A3
C22orf15 C2orf66 C2orf81 C5orf63 C6orf136 C9orf43 CACNB3 CACNG5 CALB2 CALY CBFA2T3 CBY3 CCDC122 CCDC13 CCDC183 CCM2L CD177 CD200R1 CD200R1L CD226 CD248 CD52 CDK20 CDKN1A CEACAM16
CENPN CFAP53 CHM CHP2 CMTM1 CNNM2 CNTD1 CNTN5 COL11A2 CORIN COX11 COX4I2 CPLX4 CREB3L2 CRYBB1 CRYGB CSPG4 CXCR2 CYP2C19 CYRIB DAND5 DCTN1 DEGS2 DGCR6 DKK2
DMRT1 DNAI1 DNPH1 DPPA5 DRICH1 EBF2 EBI3 EEF2 EIF2AK2 EIF3H ELL3 EMILIN3 EPHA5 EPPIN ERVFRD-1 ERVW-1 FADD FAM151A FAM3C FANCM FAT3 FCER1G FGF4 FOXC1 FRMD5
FRMPD2 FSD1L FYB2 GADL1 GATA1 GDF9 GJA4 GJB3 GNAT2 GNGT2 GPR142 H2BC18 H3C11 H4C11 HAAO HDDC2 HERC6 HIC1 HLA-F HRC IFI6 IL5 INPP4B IQGAP3 ISM2
JAKMIP3 KCND1 KCNE1 KCNG2 KCNG3 KCNS2 KRTDAP L2HGDH LCAT LECT2 LENG9 LHX8 LRATD1 LRRIQ3 LY6H LYST LYVE1 MAMDC4 MAMLD1 MAOB MARCHF10 MAT1A MC1R MICOS10-NBL1 MIEN1
MROH7 MS4A4E MYH3 NCAN NDUFS5 NFYA NIFK NIM1K NKPD1 NOTCH1 NPIPB15 NPIPB9 NR4A3 NT5DC3 NTNG1 NUDT9 OPLAH OPRK1 OR51M1 OR56A3 OR6A2 OSBPL9 OSMR OTX1 PABPN1
PAMR1 PANO1 PCDHGB1 PDAP1 PDE6G PDZD7 PFDN4 PGA5 PGAM2 PHF11 PIERCE2 PKHD1L1 PLA2G10 PLXDC1 POU3F2 PROSER3 PRSS36 PSD4 PSMA3 PTGDR PTGR3 PTH2 PTS QPCTL RAB5IF
RAPGEF6 RHBDL2 RHOT1 RNASE9 RNF227 RPA4 RPN2 SBK3 SCIN SCUBE3 SELENOI SEMA6C SEMG1 SERPINB3 SERPINB4 SERPINE3 SERTAD3 SETD1B SFRP5 SFXN3 SH3BP1 SLC16A8 SLC22A2 SLC5A9 SLC7A9
SLC9B1 SMIM45 SNAI1 SNTG1 SPSB4 SRRM5 SSX2IP STAT6 SYNM TAP1 TDRD7 TEKT3 THSD1 TM6SF2 TMEM151A TMEM154 TMEM229A TMEM81 TMEM87A TMIGD2 TMPRSS11F TMPRSS4 TNFSF10 TPH2 TRAPPC8
TRIM17 TRMT11 TRPM3 TSPO2 TTPA TUBB1 VAX2 VCX VN1R1 VSIG10L2 VXN WDR72 WNT3 ZC2HC1B ZDBF2 ZEB1 ZFP28 ZFP91 ZNF365 ZNF540 ZNF547 ZNF572 ZNF600 ZNF831 ZNF846
